Organism: Mus musculus
Source: Enrichr library RNAseq Automatic GEO Signatures Mouse
Set type: genes differentially expressed between conditions of a GEO RNA-seq study

Up-regulated or higher (250):
2210016L21Rik, 2810047C21Rik1, 3300002I08Rik, 4930431P19Rik, AA986860, Abcf3, Acad10, Acad11, Acad12, Acox3, Adamts5, Adck5, Ago3, Ajm1, Ak3, Akap8l, Aldh6a1, Amd-ps3, Arrb1, Arrdc4, Asb1, Atxn1, Bag3, Bbs1, Bcas3,
Bltp1, Bmp4, Bphl, Bst2, Btbd2, Cage1, Calcoco1, Camk2d, Cc2d1a, Cc2d1b, Cdkl3, Cfap418, Cflar, Chid1, Cirbp, Coq5, Cpeb4, Crocc2, Csnk1g1, Ctxnd1, Cxcl5, Dmac2l, Dnai7, Dnhd1, Dok4,
Dpp7, Ecm1, Efemp1, Eif2ak2, Eme2, Ephx1, Ercc5, Ermard, Esr1, Etfb, Evi5l, Exoc4, F13a1, Fam120c, Fam219b, Fam32a, Fastk, Fbxw5, Fos, Ganc, Gata3os, Gbp10, Gbp5, Gbp9, GM10434,
Gm12191, Gm12791, Gm17324, Gm19085, Gm20479, Gm20518, Gm28305, Gm29394, Gm5093, Gm5560, Gm5903, Gm6548, Gmppa, Golga2, Gpam, Gpr107, Gpr68, Gsn, Gtf2h1, H2-DMa, H2ac8, H4c12, H4c18, Hadha, Helz2,
Hif1an, Hykk, Ifi27, Ifi35, Ifitm10, Ift88, Igtp, Iigp1, Ikzf2, Inmt, Iqcg, Irf7, Irf9, Irgm1, Irgm2, Isoc2b, Ivd, Jmjd8, Katnal1, Kif5a, Kiss1r, Klc4, Lama4, Letmd1, Llgl2,
Loxl3, Lyrm7, Lysmd1, Lysmd4, Magee1, Man2b2, Mapre3, Mccc2, Mrm3, Msrb1, Mtg1, Mvp, Myo5c, Naaladl2, Naip6, Nat8f4, Nkiras1, Nlrx1, Ogn, Or2v1, Os9, Osmr, Osr2, Pafah2, Pagr1b,
Palld, Parp10, Parp14, Parp3, Pcx, Pecam1, Pik3ip1, Pik3r3, Plac9, Pld3, Plekhg6, Plekhh1, Plxdc2, Pnpla7, Polb, Postn, Ppp1r3f, Primpol, Prmt2, Psmb9, Rab30, Rab40b, Rassf5, Rell2, Rgs17,
Rigi, Rnf166, Rnf214, Rpusd4, Rtl5, Rwdd3, Sarm1, Scnn1a, Scyl3, Sdr42e1, Sdsl, Sec31b, Selenow, Serinc2, Sirt3, Slc25a38, Slc29a3, Slc2a8, Sat2, Slc9a9, Smg6, Sned1, Snx11, Sp110, Spout1,
Sprtn, Spryd4, Srr, Stat1, Stat3, Stxbp2, Synpo, Synrg, Syvn1, Taf13, Tap1, Tapbp, Tcaim, Tfcp2, Thnsl2, Thoc5, Tlcd2, Tm6sf2, Tmem86a, Tnfrsf10b, Tram1l1, Trappc6a, Trappc9, Trav4-3, Trim30a,
Trmu, Trp53inp2, Tspyl1, Tulp1, Ubxn11, Usp18, Vps33a, Vps53, Vwa5a, Wdr35, Wdr45, Wdr7, Wnk3, Xaf1, Zfp429, Zfp458, Zfp493, Zfp53, Zfp593os, Zfp874a, Zfp874b, Zfp953, Zfp964, Znhit6, Zswim9

Down-regulated or lower (250):
Rpl6l, Lmo1, Acot1, Smad4, Arhgdig, Klf11, Sec61g-ps2, Nup58, Padi3, RP23-413O13.1, Srd5a1, Dnajc21, Lhx9, Rassf4, Tlr7, Camk2b, Snx5, Acsl3, Cimap1c, Arhgap44, Pcyt1b, Rab5if, Slc45a4, Epb41l4b, Srsf9,
Hr, Gm8254, Gm14434, Gm7224, Serp2, Gm9531, Tfrc, Plek2, Pdgfc, Nfatc3, Lingo1, Klhl32, Ddi2, Rps8-ps4, Rnf32, Gm17538, Rnpepl1, Pkp3, Dhrs3, Gm9658, Nr4a1, Gm13285, Slc38a4, Gm15801, Nrxn2,
Dclk1, Cd276, Sertad4, Gper1, Sco2, Fam171b, F2rl1, Tab2, Jup, Calhm6, Cdk20, Phf7, Dusp18, Ctla2b, Rnf26rt, Rps15a-ps7, Ppp1ccb, Dcbld1, Ccdc50, Fgfbp1, Tmem158, Rbpms2, H4c2, Tmem248, Cntnap4,
Atp8b4, Pbk, Cnnm4, Furin, Tnni3k, Icosl, Rpl17-ps1, Prokr1, Rasl10a, Ccdc69, Terf1, Tcf7, Garem2, Ndc1, Gm37025, Nanos1, Golga7b, Chst3, Cdsn, Kctd15, Metap1, Tigit, Xrcc4, Add3, Lgals7,
Retreg1, Tnfsf13, Zfpm1, Dhcr24, 1500009L16Rik, Rnf103, Gm13092, Gm11185, Stab1, Hmcn2, Cdk19, Gm3222, Isg20, Ercc1, Ctnnb1, Asap2, Nfatc1, Shf, Galnt1, Shisa8, Lrrc15, Artn, Rdh10, Spsb4, Gm6944,
Cdc42se2, Get1, Tmem184a, Srsf3-ps, Ufc1, Gm13123, Nipa2, Wwc1, Gm10493, Mfsd2a, Zdhhc2, Thsd4, Pmepa1, Gpc1, Gm13292, Cyp20a1, Gm9755, Bpnt2, Gm6368, Ark2c, Mmel1, Pcgf5, Inava, H2bc9, Gm8783,
Lck, Gm5537, Anxa8, Gm10642, Tubb3, Etv4, Clock, Lgals2, Spns2, Xrn2, Plet1, Rnf144b, Lrrc59, Mcur1, Hdac5, Gm7985, Odc1, Efna1, Gm7899, Dixdc1, Gm6286, Sik1, Arhgap8, Itgb7, Plpp2,
Foxk2, Zfp597, Gm43110, Rcsd1, Erfe, Klhl40, Mgat4a, Odaph, Mlph, Sema6b, Gm6863, Rtl9, Spns3, Ttc7b, Duoxa1, Panx1, Nap1l1, Gm20662, Bmpr1a, Sema4f, Fmnl1, Chsy1, Krt80, Gpsm3, Fbxl14,
Rpl21-ps8, Ubtd2, Phex, Clu, Syt7, Gm2308, Foxp4, Tpst1, Syde2, Styx, N4bp3, Xpnpep2, B4galt2, Stx11, Lgi3, Taf4, Scx, Plekhb1, Gm7993, Tyro3, B630019K06Rik, Gm13135, Pik3cd, Prr36, 1700001J11Rik,
Lypd3, RP23-220F20.2, Fam20c, Gm14026, Ncs1, Crabp2, Hhex, Rtkn2, Dnmt3l, Serpinb6b, GM43738, Lamc2, Them6, Epb41l1, Lmx1a, Htra3, Gm7901, Prop1, Commd10, Erg28, Proser2, Gkap1, Mbp, Gm9645, Klk10

Gene list: Recurrent Breast Ripk3 Silencing GSE124634 1
Study: GSE124634
